MW-SHH-250
Homo sapiens, Enrichr library LINCS L1000 Chem Pert Consensus Sigs

Set type: genes differentially expressed after treatment with a drug or compound
Resource: https://maayanlab.cloud/sigcom-lincs/#/Download

Up-regulated or higher (243):
SPAG4, PYCARD, TNFSF10, PRIM1, COPS4, MMP7, PAK1, PRSS3, CDH2, KCNJ16, PCYOX1, SLC12A2, PRMT1, DPYSL3, GGT1, CD34, CDC45, NANS, EFNB2, EXOSC4, PARP2, NPR3, STUB1, GATA6, ADAM19,
CSNK1D, HADH, VCAM1, DKK1, SOBP, PLAT, CWH43, RPA3, MGP, PBK, FLRT3, SMARCA1, NME4, CARD10, MAOB, CTSC, CNN1, LGR4, FKBP10, MAMLD1, ID1, CDCA4, MOK, CORO1A, GOLT1B,
POSTN, ICA1, XPO7, LRRN3, ATP13A3, AMIGO2, PROM1, GNAS, CTNNAL1, PLAC8, CEACAM1, STK38L, DHRS11, BCHE, MYCN, ARHGDIB, KLHDC8A, KIF15, ARHGEF40, SPRY2, LSM7, CANT1, PLK1, ETFA, NPM3,
AOC3, ALG5, MCAM, CKB, POLG2, RBPMS, G0S2, PIN1, ACSL3, ING2, CETN2, MYBL2, TMX4, LAMB1, WWTR1, PNMA8A, C7, MATN2, VEGFC, ISOC1, ADH5, CRYAB, ELF5, FILIP1L, IRAK1,
PSMB8, FHL1, MIOS, GNA11, S100A6, UCHL3, SLC35F2, LYPLA1, BST2, CST1, SHCBP1, ANXA3, IQCK, RFC3, RANBP1, TNFAIP2, PLXNB2, SHB, DMD, MXRA7, TXNDC9, TMEM158, KDM3A, UQCRC2, GPX3,
AGR2, CYC1, MRPS11, ODC1, MYH11, POLR3K, KIF20A, TCTN1, CTSW, PPP2R3C, SLC15A2, NFIB, AOPEP, PCNA, JAG1, AKT3, PWP1, NR2F2, PRSS21, COX16, PRDX2, SNRNP25, HLA-DQA1, CGRRF1, DES,
LGALS3BP, SYNM, GGCT, PRKCA, JMJD6, B4GALT6, PCP4, VTCN1, TENT5C, SNRPB, SLC44A4, LYZ, VGLL4, LTF, RASA4, NES, FBXO11, GPATCH8, TFF1, VDAC1, ADGRL2, MEIS2, AOC1, SORL1, EPB41L4B,
GSTZ1, COL4A2, TJP2, MAPK10, ID4, B3GALNT1, KDELR3, DUS1L, KCNMB1, POGLUT2, SLC39A4, RBBP7, GTSE1, SOX9, PPP1R2, UNC119B, HMGN4, TESC, SNX7, VWF, ACKR1, ABCG1, GYG1, FLNA, MICAL2,
ZDHHC6, ACTG2, SPOCK1, PAN2, NFATC3, HEBP1, PLN, TGFB1I1, CX3CL1, CHAC1, DPP4, GPD1L, SFRP1, ADAM28, TARP, JAM2, LGALS1, AURKB, PDGFC, PTPRN2, RELB, BAX, FZD6, CCNC, DLD,
RBP1, HS3ST1, SRPX, FASTKD3, LRRC17, ABAT, MYBPC1, RCN2, NGRN, LMOD1, CENPX, CENPE, SMTN, DOK4, FABP4, HPGD, PPP1CB, SRC

Down-regulated or lower (245):
SHTN1 STC2 SLC30A1 ECHDC3 RNF130 PLD3 SFTPD COLEC12 SELENBP1 MCTP1 PCSK1 EHD3 RGL1 SOD2 SPP1 AEBP1 MKNK1 ZNF423 SLC7A11 NPTX2 SERINC5 SV2C PON3 SLC31A2 TMEM45A
DNM3 MNDA ANKRD12 IL17RA TAC1 OPHN1 MAGEA6 INA EGFL6 LY96 HSD11B1 RRAGD MYO5A CELF2 TXN CD9 UST KCNJ2 COXFA4L2 YWHAE CAST S100A10 S100A8 FGA TPD52L1
TRIM2 ABHD4 ARPP19 HBB DCN TKT SELENOP PRKCB WIF1 SLPI IRAK3 SFRP4 AK5 HNRNPL AHNAK CYB5A SDCBP CHI3L1 CTSK GCLM ACVR1B FRY CLDND1 KLHL2 ATF3
OLFML2B GREM1 GABARAPL1 RND3 ANO3 DHCR24 FGF13 CYP1B1 EREG NCOA2 ST6GAL1 CD40 CRABP2 GLUL ACSL1 FXYD5 ITGBL1 CD74 ENO2 MAFB PPP3CA MAFF HMOX1 CHST15 MAST4
SHC1 PIR CLEC11A GPNMB ETS2 PRDX1 FZD10 MID1IP1 HSPA2 RGCC CPS1 SH3BP4 ACKR3 AKR1C2 TPBG ELOVL5 MOCOS PENK CLTC WASHC4 THY1 CLDN7 PMP22 ENO1 PDGFRA
FLOT1 RIPOR2 RTN3 DDX21 PTGES COL11A1 STEAP1 TGFBR3 COL5A1 BTK AQP3 UGT2B15 ADM LYST SLC38A6 SHOX2 KCNS3 NR3C1 SECISBP2L GABBR1 SH3BGRL PRKAR2B COL1A1 COL6A3 TGIF1
SPON2 HOXB2 PPP2R5E BLNK UGT2B17 MAGEA12 ENPP2 FCMR TPD52 NCF2 GPR137B TCF4 STXBP2 NTS CYP2E1 RAB11FIP1 SFTPC WASF1 CFD DCLK1 LPAR1 C4BPA TFAP2C MGST3 PDE10A
RPS4Y1 FN1 SLC2A3 FADS1 ICAM1 SERPINI1 MAGEA3 NRN1 CHST1 NNMT EPHX1 MT1X GAS7 RPS6KA2 PGD ZFYVE16 DMXL2 ZW10 PERP HMGA1 WDR7 GRIA2 CLC GPBP1L1 IKZF1
ZEB2 S100A9 ALDOA MUC4 EVI2A HAL UCHL1 NTRK2 KDSR CTNNB1 SFTPB NDN C1R TDO2 SASH1 DENND2D DAAM2 FDX1 DNAJC6 IRS2 MAPKAPK2 TLE1 GNAI1 CD55 AKR1C1
AGPS NQO1 CRP FGG SAV1 HECA SFTPA2 AQP9 ALDH3A2 STX3 AIDA PLPP3 EPHA3 RPS6KA5 GC RRS1 DKK3 MME FKBP11 MT2A
